Gene list: GSE142588 2 V 0 CINOBUFAGIN HUMAN
Species: Homo sapiens
Database: Enrichr library RummaGEO DrugPerturbations 2025
Study: GSE142588
Set type: genes differentially expressed after treatment with a drug or compound
Resource: https://rummageo.com/

Up-regulated or higher (1508):
AAGAB, AATF, ABCB7, ABCC1, ABCE1, ABCF2, ABCF2-H2BK1, ABHD5, ABL1, ABL2, ACD, ACOT9, ACOX1, ACTN1, ACTR3, ADAMTS16, ADCY6, ADGRE5, ADIPOR1, ADIPOR2, ADM, ADNP2, ADORA2B, ADPGK, ADRA2B,
AEN, AFF4, AFTPH, AGAP6, AGFG1, AGO2, AHR, AJUBA, AK2, AK3, AK8, AKAP12, AKAP8L, AKIRIN1, AKIRIN2, ALS2, AMDHD2, AMFR, AMIGO2, AMMECR1, AMMECR1L, AMOTL2, ANGPTL4, ANKHD1, ANKLE2,
ANKRD13C, ANKRD17, ANKRD33B, ANKRD42, ANXA5, AP1M2, AP1S2, AP2A2, AP3M1, APLP2, APP, ARCN1, ARF3, ARF4, ARF6, ARGLU1, ARHGAP45, ARHGEF10, ARHGEF17, ARHGEF18, ARID1A, ARID2, ARID3A, ARID4B, ARK2N,
ARL13B, ARL4D, ARL5B, ARL6IP1, ARL8B, ARPC2, ARRDC4, ASAP1, ASB6, ASF1B, ATAD2, ATF3, ATF6, ATF7IP, ATG12, ATG14, ATG2A, ATOSA, ATP13A3, ATP1A4, ATP1B3, ATP2A2, ATP6AP1, ATP6V0A1, ATP6V0B,
ATP6V1A, ATP6V1B2, ATP6V1C1, ATP6V1G1, ATP6V1H, ATP7A, ATXN1L, ATXN2, ATXN7, AUP1, AVPI1, B2M, B3GNT2, B3GNT5, B4GALT3, BAHD1, BAIAP2L1, BANP, BAZ1B, BAZ2A, BCAR3, BCAS2, BCCIP, BCL10, BCL11B,
BCL2L1, BCL6, BDNF, BICD1, BIN3, BLTP3B, BLZF1, BOD1, BRAF, BRD4, BRD9, BRIX1, BROX, BSDC1, BTAF1, BTBD10, BTG3, BTN2A1, BUD23, BYSL, BZW1, C11orf58, C12orf75, C1orf198, C2CD3,
C3orf38, C3orf52, CACUL1, CALM2, CALU, CAP1, CARS1, CASP2, CBL, CBX1, CC2D2A, CCDC142, CCDC43, CCDC47, CCDC50, CCDC86, CCDC93, CCM2L, CCN2, CCNH, CCNK, CCNL1, CCNL2, CCNT1, CCNT2,
CD151, CD164, CD300LB, CD320, CD55, CD59, CDC14A, CDC25A, CDC42EP1, CDC42EP2, CDC42EP3, CDC42SE1, CDC50A, CDC6, CDCA5, CDH2, CDK11B, CDK17, CDK2, CDKN2AIP, CDPF1, CDR2, CDV3, CDYL, CEBPZ,
CELF1, CENPL, CENPT, CEP72, CEP95, CERS2, CERS6, CERT1, CFAP20, CFLAR, CGAS, CHAF1A, CHCHD3, CHD1, CHD7, CHERP, CHMP1A, CHMP2B, CHMP4C, CHORDC1, CHST15, CHTOP, CHUK, CITED2, CKS1B,
CLCN7, CLDN1, CLDND1, CLEC16A, CLEC1B, CLIC4, CLK3, CLN6, CLPTM1L, CLSPN, CLTA, CLTRN, CLUH, CMC2, CMIP, CMTM6, CNBP, CNN3, CNOT4, CNST, COBL, COG1, COLEC11, COLGALT1, COPS3,
COPS8, COQ10B, COTL1, CPEB2, CPEB4, CRACD, CRAMP1, CRCP, CREBBP, CREBRF, CREBZF, CREM, CRK, CRKL, CRNKL1, CRTC2, CRY1, CRY2, CSF1, CSF2RA, CSNK1A1, CSNK2A2, CSPP1, CSRNP1, CSTF1,
CTBP2, CTDSP2, CTIF, CTNNA1, CTNNAL1, CTNS, CTU2, CWC22, CYB5D1, CYCS, CYLD, CYTH2, CYTH3, DAD1, DAPK3, DAZAP2, DCAF10, DCAF13, DCBLD2, DCP1A, DCTN5, DDA1, DDAH1, DDB1, DDI2,
DDIT3, DDX11, DDX18, DDX19A, DDX23, DDX27, DDX39B, DDX41, DDX47, DDX52, DDX55, DDX56, DEGS1, DENND2C, DENND5A, DEPDC7, DESI2, DGCR2, DGKD, DHX34, DHX36, DHX37, DHX8, DIAPH1, DIAPH3,
DIDO1, DIP2B, DIS3, DKK1, DLST, DMTF1, DMWD, DNAJA2, DNAJA4, DNAJB6, DNAJB9, DNAJC12, DNAJC3, DNAJC8, DNAJC9, DNM2, DNMT1, DNPEP, DNTTIP2, DOCK4, DOK7, DOT1L, DPH2, DPH3, DPM1,
DR1, DRAP1, DSCAM, DTL, DUSP12, DUSP14, DUSP4, DUSP5, DUSP6, DYNC1LI2, E2F1, EAF1, EBNA1BP2, EDC4, EEF1E1, EFNB2, EHD1, EIF1, EIF1AD, EIF1B, EIF2B2, EIF2B5, EIF2S1, EIF3A, EIF3D,
EIF3J, EIF4A3, EIF4EBP2, EIF4G2, EIF5A2, ELF4, ELL, EMC1, EMC6, EMC7, EMP1, ENAH, ENSA, ENY2, EP300, EPAS1, EPB41L2, EPC2, EPG5, EPHA2, ERCC1, ERCC3, ERRFI1, ERVK3-1, ESAM,
ETF1, ETFA, ETNK1, ETS1, ETS2, ETV3, ETV5, EWSR1, EXOC8, EYA3, EZR, FAF2, FAHD1, FAM168B, FAM171A1, FAM193A, FAM193B, FAM24B, FAM3C, FAM53C, FAM91A1, FANCA, FANCB, FASTKD5, FBXL12,
FBXL3, FBXO11, FBXO28, FBXO3, FBXW7, FCMR, FEM1C, FEN1, FERMT2, FGFR1, FGFRL1, FHL2, FIGN, FKBP14, FKBP1A, FKBP4, FLCN, FLII, FMR1, FNIP1, FOSB, FOSL1, FOSL2, FOXJ3, FST,
FSTL1, FSTL3, FTSJ1, FUBP1, FUBP3, FUCA2, FUNDC2, FXR2, G3BP2, GABARAPL1, GABPB1, GALNS, GALNT2, GAN, GAPVD1, GARRE1, GARS1, GATA2, GATA6, GATAD2B, GATC, GBA1, GBA2, GDAP2, GDI1,
GFM1, GGA2, GIGYF1, GINM1, GJB3, GLG1, GLIPR1, GLRX3, GLS2, GLYR1, GMPPB, GNAI1, GNG12, GNL2, GNL3, GNPDA1, GNPTG, GNS, GOLGA7, GOLPH3, GOSR2, GPAT3, GPATCH8, GPN2, GPR37,
GPRC5A, GRB2, GREB1L, GRINA, GRK2, GRPEL1, GRPR, GRWD1, GSE1, GSK3A, GTF2A2, GTF2B, GTF2H1, GTF3C5, GTPBP1, GTPBP4, GYG2, H1-0, H1-2, H2AC25, H2AC6, H2BC12, H2BC15, H2BC17, H2BC21,
H3-3B, H4C15, HACD2, HACD3, HAUS2, HBP1, HBS1L, HCCS, HCN1, HDAC2, HECTD3, HECTD4, HELLS, HELZ, HERPUD1, HEXA, HEXB, HIC2, HIF1A, HINFP, HIP1R, HIPK1, HKDC1, HM13, HMGXB3,
HNRNPA0, HNRNPAB, HNRNPK, HNRNPLL, HSBP1, HSF1, HSPA4, HSPA5, HSPA9, HSPB8, HYCC2, ICAM1, IER3, IER5, IFI16, IFRD1, IGF2BP2, IGF2R, IL11, ILF3, INPP5K, IP6K1, IPO9, IQCJ-SCHIP1, IRAK1,
IRF1, IRGQ, IST1, ITGA5, ITGAV, ITGB1, ITPRIP, JPT2, JUN, KANSL1, KARS1, KAT6A, KCNH8, KCNK5, KCTD5, KDM2A, KDM5B, KDM5C, KDM6A, KDM6B, KDM7A, KDSR, KHDC4, KIDINS220, KIF1C,
KIFC3, KIRREL1, KLF10, KLF15, KLF4, KLF5, KLF6, KLHDC4, KLHL15, KLHL20, KLHL21, KLHL24, KLHL29, KMT2B, KMT2C, KMT5A, KPNA4, KPNA6, KRT10, LAMB3, LAMP1, LAMP2, LAMTOR3, LAPTM4A, LAPTM4B,
LARP4, LARP4B, LARS2, LASP1, LATS2, LEMD3, LENG8, LETM1, LHFPL2, LIG4, LIMA1, LIN52, LIN54, LIN7C, LINS1, LITAF, LITAFD, LMTK2, LONP1, LPIN2, LRCH1, LRCH3, LRPPRC, LRRC59, LRRC8A,
LSM1, LSM14A, LUZP1, LY6K, LYPLA2, M6PR, MADD, MAFG, MAFK, MAGEA3, MAGT1, MAML1, MAML2, MAN2A2, MAP1LC3B, MAP2K1, MAP2K3, MAP7D1, MAPK1, MAPRE1, MARCHF5, MARCHF6, MARCKS, MARK3, MARS1,
MATCAP2, MB21D2, MBD1, MBD4, MCFD2, MCL1, MCM3, MCM4, MCM6, MCM7, MCPH1, MCTP1, MED10, MED13, MED13L, MED15, MED21, MED27, MED28, MEF2A, MESD, METTL16, METTL22, MEX3C, MFSD1,
MICA, MICAL3, MICB, MIEN1, MIMS1, MITD1, MLXIP, MMGT1, MORC3, MORF4L1, MOSPD1, MPDU1, MPRIP, MRFAP1, MROH1, MRPL14, MRPL32, MRPL33, MRPL49, MRPS30, MRTFA, MRTO4, MSL2, MTF2, MTMR3,
MTRF1L, MTSS2, MXD1, MXRA7, MYADM, MYBBP1A, MYEOV, MYL12A, MYL12B, MYLIP, MYT1, NAA10, NAA50, NAF1, NAT8, NAT9, NBPF10, NBPF19, NCAPG2, NCLN, NCOA3, NCOA4, NCOR2, NDFIP2, NDUFA6,
NECAP1, NECTIN3, NEDD4L, NEMP1, NEXN, NFKB2, NFYC, NIFK, NIP7, NIPA1, NKX3-1, NMD3, NMT2, NOAZFP, NOC2L, NOC3L, NOCT, NOL6, NOLC1, NOM1, NOP10, NOP16, NOP56, NOTCH1, NPAS2,
NPAT, NPC1, NPIPB3, NPR2, NPTN, NPTX1, NR1D1, NR1D2, NR6A1, NRIP1, NRP1, NSD2, NSG2, NT5DC3, NUDT19, NUMB, NUP155, NUP58, NUP85, NUP88, NUP93, NUP98, NUSAP1, NXT1, NYAP2,
ODR4, OGA, OGFOD1, OGFRL1, OLR1, OPA3, OPTN, ORAI1, ORAI2, ORC6, ORMDL2, OSBPL2, OSBPL8, OSTM1, OTUD3, OTUD7B, OXA1L, P2RX5, P3H2, PACSIN2, PAIP2, PAQR3, PATL1, PAXBP1, PCBP2,
PCID2, PCMT1, PCNA, PCNX1, PCSK6, PDE12, PDE2A, PDHX, PEA15, PEAK1, PER1, PES1, PEX13, PEX19, PFDN2, PGAP6, PGRMC1, PHACTR2, PHAX, PHF1, PHF5A, PHF8, PHLDA1, PHLDA2, PHLPP1,
PI4K2A, PI4KA, PIK3C3, PIM3, PIP4K2C, PIP4P1, PIP5K1A, PISD, PKMYT1, PKN2, PKP2, PLAC8, PLAGL1, PLAGL2, PLAUR, PLCXD1, PLEKHB2, PLEKHM1, PLIN2, PLK2, PLK3, PLOD2, PLP2, PLXNA3, PMAIP1,
PMEPA1, PMM2, PMPCB, PNISR, PNN, PNO1, PNPT1, POLDIP3, POLE, POLR1D, POLR1F, POLR1G, POLR2A, POLR2B, POLR2D, POLR3C, POLR3D, POLR3E, POM121, POM121C, POMP, POU2F1, PPAN-P2RY11, PPARGC1A, PPIF,
PPIL4, PPM1B, PPM1D, PPM1G, PPME1, PPP1CB, PPP1R11, PPP1R12A, PPP1R12B, PPP1R15A, PPP1R15B, PPP1R18, PPP1R9B, PPP2CA, PPP2CB, PPP2R1B, PPP2R2A, PPP2R2D, PPP2R3C, PPP2R5E, PPP3CA, PPP3CC, PPP6R3, PPRC1, PPT1,
PPY, PRDM8, PRKAG2, PRKCA, PRKCI, PRMT1, PRNP, PRPF18, PRPF3, PRPF38B, PRPF40A, PRPS1L1, PRRG4, PSMD12, PSMD14, PSMD2, PSME3, PSME4, PSMF1, PTBP1, PTBP2, PTCD3, PTGES2, PTGS2, PTK2,
PTPN12, PTPN14, PTPRK, PTPRM, PUM1, PUM3, PVR, QKI, QPCTL, QRICH1, QSOX1, QSOX2, RAB10, RAB14, RAB21, RAB35, RAB5A, RAB5IF, RAB7A, RABGAP1, RABGEF1, RACGAP1, RAD18, RAD23B, RAD54L2,
RANBP9, RANGAP1, RAP1B, RAP2B, RAPGEF1, RAPGEF2, RARA, RASAL2, RB1CC1, RBBP4, RBBP5, RBL1, RBM14-RBM4, RBM15, RBM19, RBM22, RBM24, RBM38, RBM39, RBM48, RBM5, RBMS1, RBMS2, RBMS3, RC3H1,
RCOR3, REEP3, REL, REST, REV3L, REXO1, RFC3, RFC5, RFK, RFWD3, RGPD6, RHBDD2, RHBDF1, RHEB, RHOD, RIC1, RIC8A, RIOK3, RLF, RLIM, RMC1, RMDN3, RMND5A, RNASE7, RNASEH2A,
RND3, RNF11, RNF111, RNF121, RNF138, RNF145, RNF149, RNF185, RNF44, RNMT, RNPS1, RPE, RPF1, RPN1, RPRD1B, RPRD2, RPS6KA3, RRAGC, RRAS2, RREB1, RRM1, RRN3, RRP15, RSL24D1, RSRP1,
RTN3, RTN4, RUNDC1, RUNX1, RUNX3, RYBP, S100A10, SAE1, SAFB2, SAMD8, SAP130, SAR1A, SART3, SBDS, SBF1, SBNO1, SCAF4, SCAF8, SCML1, SCML2, SCYL2, SDC4, SDCBP, SDE2, SDF4,
SDHA, SEC11A, SEC14L3, SEC16A, SEC22B, SEC23IP, SEC24A, SEC61A1, SEC61A2, SEC62, SEC63, SENP3, SENP5, SEPTIN11, SERINC1, SERINC3, SERPINE1, SERPINE2, SERTAD2, SESN2, SETD1B, SF1, SF3B1, SF3B4, SFT2D1,
SFTPA2, SFXN1, SGK1, SGMS2, SH2D5, SH3GL2, SH3RF1, SHC1, SIAH1, SIK3, SINHCAF, SKA2, SKIL, SLAIN2, SLC12A4, SLC16A1, SLC19A2, SLC22A5, SLC25A15, SLC25A17, SLC25A21, SLC25A25, SLC25A33, SLC25A44, SLC2A1,
SLC30A7, SLC31A1, SLC35A2, SLC35E1, SLC35F2, SLC35G2, SLC38A1, SLC38A12, SLC38A7, SLC39A1, SLC39A14, SLC39A7, SLC39A9, SLC3A2, SLC49A4, SLC6A6, SLC6A8, SLC71A1, SLC7A1, SLC7A5, SLC7A6, SLC7A6OS, SLIT2, SLTM, SLU7,
SMAD3, SMCR8, SMG5, SMG7, SMIM33, SMNDC1, SMOX, SMPD4, SMTN, SMURF1, SMURF2, SNAPC1, SNCAIP, SND1, SNIP1, SNRNP200, SNRNP40, SNRPA1, SNRPD3, SNX12, SOAT1, SOCS4, SON, SOS2, SPAG9,
SPATS2L, SPCS2, SPCS3, SPOPL, SPRING1, SPRTN, SPRYD3, SPTY2D1, SQSTM1, SRC, SREBF2, SREK1, SRF, SRFBP1, SRP54, SRPK2, SRPRA, SRPRB, SRRM1, SRSF11, SRSF4, SRSF5, SRSF6, SSH2, SSR3,
ST3GAL1, STAM, STAT3, STC2, STEEP1, STIL, STK10, STK17A, STK17B, STK24, STK4, STK40, STOM, STRIP2, STX11, STX3, STX6, STXBP4, SUMO1, SUMO2, SUPT4H1, SUPT5H, SUPT6H, SUPV3L1, SURF4,
SURF6, SVIP, SWAP70, SYDE1, SYF2, SYNJ1, SYNRG, SYPL1, SZRD1, TACSTD2, TAF13, TAF1A, TAF2, TAF3, TAF7, TAF9, TAGLN2, TARDBP, TARS1, TAX1BP1, TBC1D15, TBX3, TCEAL9, TCF12, TCF7L2,
TDG, TEAD1, TELO2, TENT4B, TEPSIN, TES, TET3, TFB2M, TFPI, TGFBR2, TGOLN2, THAP1, THBS1, THOC2, TICRR, TIMM17A, TIMM44, TIMP2, TINAGL1, TIPARP, TIPIN, TJP2, TM4SF1, TM9SF3, TM9SF4,
TMBIM1, TMBIM6, TMCO1, TMED4, TMEM167A, TMEM184B, TMEM33, TMEM38B, TMEM39A, TMEM41A, TMEM50A, TMEM59, TMEM64, TMEM87A, TMOD3, TMTC1, TMX1, TMX2, TMX3, TNFAIP1, TNFAIP3, TNFRSF10A, TNFRSF10B, TNFRSF10D, TNFRSF12A,
TNFSF9, TNKS, TNKS2, TNPO2, TNRC6A, TOB2, TOLLIP, TOMM20, TOMM40, TOP1, TOP3A, TOR1AIP2, TOR1B, TOX4, TP53BP2, TP53RK, TPBG, TPD52L2, TPM3, TPP2, TPRG1L, TRA2A, TRABD2A, TRAM1, TRAPPC8,
TRIM25, TRIM3, TRIO, TRIT1, TRMT10C, TRMT11, TRMT2A, TRMT6, TRMT61A, TRMU, TRNP1, TSC1, TSC22D1, TSC22D2, TSPYL2, TSR1, TTC1, TTLL12, TUBB4B, TUBB6, TUBGCP4, TUFT1, TULP4, TUSC3, TUT7,
TXLNA, TXLNG, TXNDC5, TXNIP, TYRO3, TYW1, TYW1B, UAP1, UAP1L1, UBAP1, UBE2D2, UBE2M, UBE2N, UBE2W, UBE2Z, UBE4A, UBQLN1, UBR1, UBR5, UBXN11, UCK2, UCN2, UFD1, UFM1, UGCG,
UHRF2, ULBP2, UPF1, UPP1, USP15, USP25, USP3, USP36, USP37, USP38, USP39, USP47, USP7, UTP20, UTP3, UTP4, UVRAG, VAC14, VASP, VBP1, VEGFA, VEZF1, VGLL4, VKORC1L1, VMP1,
VOPP1, VPS11, VPS26C, VPS37A, VPS37B, VSIG2, WAC, WASF1, WASF2, WASHC2A, WASL, WBP11, WDR26, WDR36, WDR43, WDR45, WDR45B, WDR62, WDR76, WDR82, WDR83, WEE1, WHAMM, WHRN, WIPF2,
WIZ, WLS, WSB1, WWC2, WWC3, WWP2, WWTR1, XPO6, XPR1, XRN1, YAP1, YARS1, YES1, YME1L1, YOD1, YPEL2, YPEL5, YRDC, YTHDC1, YTHDF1, YTHDF2, YTHDF3, YWHAG, YWHAH, YWHAZ,
YY1AP1, ZBED5, ZBTB11, ZBTB17, ZBTB34, ZBTB40, ZBTB43, ZC3H11A, ZC3H18, ZCCHC8, ZDHHC9, ZEB2, ZFAND3, ZFAND5, ZFP36, ZFR, ZFYVE26, ZFYVE27, ZHX2, ZNF142, ZNF143, ZNF207, ZNF224, ZNF26, ZNF263,
ZNF274, ZNF281, ZNF292, ZNF300, ZNF317, ZNF346, ZNF35, ZNF407, ZNF410, ZNF431, ZNF45, ZNF473, ZNF562, ZNF586, ZNF592, ZNF593, ZNF600, ZNF622, ZNF654, ZNF707, ZNF710, ZNF761, ZNF776, ZNF791, ZNF804A,
ZNF841, ZNFX1, ZNHIT6, ZPR1, ZRANB2, ZSWIM4, ZSWIM6, ZSWIM8

Down-regulated or lower (1143):
AAAS AARS2 ABCA2 ABCA3 ABCA7 ABCB10 ABCC10 ABCC2 ABCC5 ABCD1 ABCG2 ABHD14B ACADM ACADSB ACBD4 ACMSD ACOT13 ACSBG2 ACSL1 ACSS2 ACTMAP ACTR1B ACY1 ADAMTSL4 ADAR
ADAT1 ADGRB2 ADGRG1 ADH5 AGGF1 AGK AGO1 AGPAT1 AGPAT3 AGTRAP AHCY AHNAK2 AIF1L AKR1A1 AKR1C3 AKT1 ALDH16A1 ALDH2 ALDH3A2 ALDH5A1 ALDH7A1 ALDOC ALS2CL AMHR2 AMPD3
AMZ2 ANAPC1 ANAPC16 ANAPC5 ANGEL1 ANGEL2 ANKRD16 ANKRD39 ANKZF1 ANO8 ANPEP ANXA6 ANXA7 AP1G2 AP1S1 AP3B1 APBB2 APEH APEX1 APOBEC2 APOBEC3C APOL6 AQP3 ARAP3 ARB2A
ARHGAP1 ARHGEF1 ARHGEF11 ARHGEF16 ARHGEF19 ARPIN-AP3S2 ARV1 ASAH1 ASCC1 ASIC1 ASS1 ATG10 ATIC ATL3 ATP13A2 ATP2B4 ATP5F1C ATP5PO ATP6V0E2 ATP7B ATP9A ATPAF1 ATPSCKMT ATRAID ATRN
ATXN10 AURKA B3GNT7 B4GALNT1 BAHCC1 BBX BCAT2 BCKDHB BCKDK BCL9L BDH1 BLTP2 BLVRA BOLA1 BOLA3 BPGM BPNT1 BRAT1 BRCA1 BRD3 BRD3OS BTBD2 BTBD3 BTN3A2 BUB1
C11orf16 C11orf24 C11orf42 C15orf40 C1D C1orf74 C1RL C21orf58 C2CD5 C2orf68 C3 C5orf24 C6orf62 CA12 CABIN1 CADM2 CALD1 CAMK2G CAMKK1 CANX CAPN1 CARD10 CASP9 CBX2 CBX5
CCDC106 CCDC127 CCDC163 CCDC196 CCDC25 CCDC51 CCNI CCS CCT3 CCT6A CCT7 CD99L2 CDC16 CDC25B CDK18 CDK5RAP3 CDPF1 CELSR2 CELSR3 CENPN CEP104 CEP131 CEP164 CEP192 CEP250
CEP55 CETN2 CFAP263 CFAP298 CFAP36 CHCHD6 CHDH CHKB CHPF2 CHST14 CIAO1 CIAO2A CILP CIRBP CKAP4 CLIP2 CLNS1A CLSTN1 CLTCL1 CLXN CLYBL CMAS CMBL CMC1 CMTM8
CNNM4 CNPY2 CNTNAP1 COA1 COASY COG2 COG4 COL4A5 COL5A1 COL6A1 COMMD7 COPB1 COPB2 COPG1 COPS7A COPZ1 COQ8B COQ9 COX15 COX6B2 CPNE3 CPOX CPSF3 CPT2 CRAT
CREB3L3 CREG2 CRTAP CRYBG1 CRYZ CSE1L CSK CSTF3 CSTPP1 CTBP1 CTCF CTDSPL CTPS2 CUEDC1 CUEDC2 CUL7 CUL9 CWF19L1 CYBC1 CYP51A1 CYREN CZIB DAG1 DALRD3 DARS1
DARS2 DBN1 DBNDD1 DBT DCLRE1B DCPS DCTN1 DCTN2 DDB2 DDIT4 DDX1 DDX54 DDX60L DGKA DGLUCY DHCR7 DHRS4 DHX40 DIS3L DIXDC1 DLX6 DMAC1 DMRTC2 DNAJC10 DNAJC22
DNASE2 DNMT3L DNPH1 DOK4 DPH1 DPH5 DPPA2 DPYSL2 DSN1 DTX4 DTYMK DUSP9 DYNC2I2 ECH1 ECHS1 ECI2 EDN2 EEF2K EFEMP1 EHBP1L1 EHMT2 EI24 EIF2AK1 EIF4B ELF3
ELMO1 ELOVL1 EML2 EML3 ENG ENO3 ENPP1 EOGT EPDR1 EPS8L2 EPS8L3 ERAP1 ERBB3 ERCC5 ERI3 ERMAP ERO1A ESPL1 ESYT2 EVA1C EXOC2 EXOC4 EXOSC8 EXTL3 FAH
FAM120B FAM162A FAM185A FAM217B FAM220A FAM234A FAN1 FANCD2 FARSB FASTK FBF1 FBN1 FBN2 FBXO4 FBXO9 FCHO1 FDFT1 FDPS FECH FGD1 FGFR4 FHIP2B FIGNL1 FKBP9 FKTN
FLAD1 FLOT2 FLYWCH1 FMNL1 FOXL2NB FOXN1 FOXO4 FOXRED2 FRK FUCA1 GAL3ST1 GALK1 GALM GAMT GANC GASK1B GATB GATD3 GBP1 GDPD5 GFUS GID4 GINS1 GLE1 GLP2R
GLT8D1 GLYAT GMPPA GNPAT GNPDA1 GOLGA3 GOLGA8B GOLM1 GOLPH3L GPLD1 GPR137 GRAMD1A GRIP2 GSDME GSR GSTK1 GSTM4 GTF2E1 GTF2H3 GTF2I GTF2IRD1 GTF3C2 GYS1 HADH HAGH
HAGHL HDAC6 HDDC2 HDGF HDGFL2 HDHD3 HDLBP HEATR6 HENMT1 HIBADH HIKESHI HILPDA HLCS HMGA1 HMGXB4 HNF1A HNRNPDL HNRNPH2 HOMER1 HOXA13 HOXB13 HPS6 HR HRCT1 HSD17B4
HSD17B7 HSD3B7 HSDL1 HSF4 HSP90AA1 HSPA8 HSPD1 HTATIP2 HYAL2 IARS2 ICE2 ID1 IDI1 IFNLR1 IFT122 IFT38 IFT70A IFT81 IGSF3 IL17RC IL20RB IL22RA1 IMPA2 IMPDH2 INAVA
INO80E INTS13 INTS3 INTS5 INTS8 IPO8 IQGAP2 IRAK4 IREB2 IRF2BPL IRF3 ITGB4 ITPR1 JADE2 JAK3 JPH2 JRK JRKL KANK2 KANSL1 KAT2A KCNMB4 KCNQ1 KCTD15 KDELR1
KDELR2 KDELR3 KIAA0319 KIAA0319L KIAA0753 KIAA0930 KIAA1549 KICS2 KIF20A KIF26A KLHDC3 KLHL12 KLHL13 KLHL27 KLHL35 KLHL41 KMT5C KNOP1 KNTC1 KRT7 KRT8 L1CAM LAP3 LARS1 LCMT1
LDAH LDLRAP1 LEMD2 LENG9 LETMD1 LGALS3BP LIMCH1 LIPE LIPJ LMNB2 LMO2 LMO7 LONP2 LOX LPCAT1 LRFN3 LRG1 LRIG1 LRP5 LRP8 LRRC20 LRRC61 LRRC73 LRSAM1 LSM2
LTA4H LTAP1 LYPD3 LZTS2 MAGED1 MAGED2 MAMDC4 MAN1B1 MANBA MAP2K5 MAP2K6 MAP3K11 MAP3K6 MAP4K2 MAPDA MAPK3 MARF1 MARVELD1 MAST3 MAVS MBOAT1 MBTPS1 MBTPS2 MCCC2 MCM3AP
MCRS1 MDC1 MDH1 MEAF6 MEGF6 MEGF8 MEN1 MEPCE MESP2 MEST METTL13 METTL3 MIA3 MIMS2 MISP MLLT3 MLST8 MMAB MMP15 MOV10 MPG MPHOSPH9 MPP3 MPPE1 MPST
MRI1 MROH6 MRPL10 MRPL24 MRPL30 MRPS16 MRPS18B MRPS23 MRS2 MSH3 MSN MT1E MTA3 MTARC1 MTCH2 MTCL2 MTHFSD MTIF2 MTMR4 MTNAP1 MTOR MUTYH MVB12A MVK MVP
MYO15B MYO18A MYO1G MYO5C MYRF MZF1 NADK2 NAE1 NAPRT NBEAL2 NBPF1 NCAPD2 NCAPG NCAPH NDC1 NDRG3 NDUFAF1 NDUFAF3 NDUFB10 NDUFB4 NDUFS2 NDUFV3 NEFH NEIL2 NES
NEURL4 NFS1 NHSL3 NIF3L1 NIN NIPAL3 NIPSNAP1 NIPSNAP2 NIT1 NIT2 NNT NOL4L NOTCH3 NPB NPEPL1 NPR1 NPRL2 NPRL3 NR1H2 NR1H3 NRBP2 NREP NRG4 NRM NRP2
NSD1 NSMCE1 NTPCR NUCKS1 NUDT3 NXPE3 OARD1 OAS1 OAS3 OCEL1 OCRL OGDH OLFM1 OLFML2A OR51B5 ORC5 OSBP2 OSBPL5 OSBPL7 OTX1 OXCT1 P2RX1 P3H3 P3H4 PACS2
PAGR1 PAPSS1 PARK7 PARN PARP10 PARP9 PARPBP PATZ1 PBX1 PCBD1 PCMTD2 PCNX3 PCOLCE PCSK9 PCTP PCYOX1 PCYT2 PDCD2L PDCL3 PDE10A PDE1A PDE4D PDGFB PDHA1 PDIA4
PDLIM2 PDSS1 PDZD2 PEBP1 PEX10 PEX2 PEX6 PFAS PFKL PFKM PFKP PFN2 PGAP2 PGAP4 PGLS PGM1 PGRMC2 PHB1 PHB2 PHF14 PHGDH PHKA2 PHKB PHLDB1 PIF1
PIGU PIGW PIGY PIK3C2B PIR PITPNM1 PITPNM2 PITRM1 PJA1 PKDCC PKN3 PLA2G6 PLAAT3 PLCH1 PLEKHA2 PLEKHG4 PLIN4 PLK1 PLOD1 PLPP6 PLPPR4 PLXNA2 PMS2 PMVK PNPLA4
PNPLA6 PNPO POFUT1 POGK POGLUT2 POLDIP2 POLR1A POLR3B POMT1 PPA1 PPA2 PPARD PPIL1 PPIL3 PPM1M PPOX PPP1R26 PPP1R36 PPP2R5D PPP4R3B PRAME PRDM4 PRDM5 PRDX2 PRDX3
PRICKLE4 PRIM1 PRMT3 PRMT6 PRMT7 PRNP PROC PROCR PROSER1 PRPF8 PRR3 PRR9 PRRC2A PRSS12 PRSS41 PRUNE1 PSD4 PSIP1 PSKH1 PSMA4 PSMB8 PSMD3 PSMD4 PSME3IP1 PSMG3
PTCD2 PTGES3 PTGFRN PTGS1 PTP4A2 PTPN18 PTPRN PTPRS PUDP PUS1 PUS3 PWP1 PWWP3A PYCR1 PYGL PYGO2 PYM1 PYURF QARS1 QTGAL RAB26 RAB3A RAB40B RABAC1 RABEP2
RABEPK RABL6 RAD51D RALB RARS1 RASGEF1A RASSF3 RBCK1 RBL2 RBM23 RCCD1 RECQL5 REEP4 RFPL2 RFX5 RGS11 RHOQ RHOV RHPN1 RIPOR1 RITA1 RMDN1 RNASEH2A RNF157 RNF187
RNF213 RNPEP ROBO1 ROGDI RPL3 RPS6KC1 RPUSD3 RSRC1 RTKN RTL6 RTN4IP1 RUSF1 RUVBL1 S100PBP SAMD1 SAMD11 SCARA3 SCARB2 SCCPDH SCGB1D1 SCNN1A SCOC SCRIB SCRN2 SDC1
SDCCAG8 SDHC SEC22C SELENBP1 SELENOP SEMA3B SEMA4F SEPTIN2 SEPTIN6 SEPTIN8 SERPINB1 SERPINB6 SF3B3 SFXN3 SGSM2 SGSM3 SH3BP5 SH3GLB2 SH3PXD2B SHISA4 SHMT1 SHMT2 SIPA1L1 SKA3 SLC1A4
SLC1A7 SLC25A10 SLC25A23 SLC27A4 SLC29A1 SLC29A2 SLC30A6 SLC33A1 SLC33A2 SLC35A4 SLC35D2 SLC37A1 SLC37A4 SLC38A10 SLC45A4 SLC48A1 SLC50A1 SLC52A3 SLC67A1 SLC68A1 SLCO3A1 SLITRK6 SLX4 SMAD6 SMARCA2
SMARCB1 SMARCD1 SMARCE1 SMIM12 SMOC1 SNUPN SNX17 SNX5 SOAT1 SOAT2 SOCS2 SORBS3 SORD SP6 SPAM1 SPATA20 SPDL1 SPIDR SPINK5 SPNS1 SPON2 SPTBN2 SPTBN5 SQLE SQOR
SRD5A1 SRGAP2 SRMS SSH3 STAMBP STARD3NL STARD7 STAT6 STAU2 STEAP3 STIM1 STX1B STXBP1 SULT1A1 SUOX SUPT20H SYCP2 SYNGR1 SYNPO TAB1 TACC3 TACR1 TADA3 TAF6 TAFAZZIN
TARBP1 TARS2 TASOR TBC1D17 TBC1D5 TBCCD1 TBCD TBL1X TBL3 TCAIM TCEA2 TCEA3 TCTN1 TEDC2 TEK TEX264 TEX29 TGFB1I1 THAP7 THEM6 THRA THTPA THYN1 TIGD5 TIMELESS
TIMM17B TIMP4 TIRAP TKFC TKT TKTL2 TM7SF3 TM9SF2 TMBIM4 TMCC1 TMEM129 TMEM141 TMEM14B TMEM177 TMEM184C TMEM218 TMEM230 TMEM43 TMEM62 TMEM68 TMEM94 TMLHE TMPRSS3 TMT1A TMTC4
TNFRSF1A TNIP1 TNS2 TONSL TOP2B TOP6BL TP53 TPGS2 TRAF3IP2 TRAFD1 TRANK1 TRAP1 TRAPPC9 TRERF1 TRIM14 TRIM27 TRIM29 TRIM31 TRIM56 TRIM65 TRIM68 TRIM69 TRIP13 TRMT1L TRMT2B
TSFM TSHZ1 TSKU TSTD1 TSTD2 TTC3 TTC31 TTYH3 TUBB TUBG1 TUBGCP2 TUBGCP5 TWF2 TYSND1 UBAP2L UBB UBE2D4 UBE2T UBL4A UCP2 UNC119 UNK UPK3B URI1 USO1
USP14 USP20 USP28 USP5 UVSSA VANGL1 VARS1 VARS2 VDAC1 VDAC3 VIM VIPR2 VMA22 VPS13D VPS26B VPS28 VPS35L VPS36 VPS52 VSIG10 VSIG10L VWA8 VWF WASHC5 WBP1L
WDR59 WIPI2 WNK1 WNK2 XPNPEP1 XPO1 XPO7 XPOT XRCC1 XTBD1 YTHDC2 ZBTB22 ZBTB45 ZBTB47 ZDHHC1 ZDHHC4 ZDHHC6 ZFP62 ZFYVE19 ZFYVE9 ZMYM3 ZMYND8 ZNF318 ZNF337 ZNF395
ZNF496 ZNF512B ZNF514 ZNF550 ZNF559 ZNF589 ZNF652 ZNF664 ZNF687 ZNF692 ZNF7 ZNF717 ZNF74 ZNF740 ZNF768 ZNF777 ZWILCH ZYG11B
